Organism: Homo sapiens
Source: Enrichr library Sciplex Drug Perturbation Signatures 2025
Set type: genes differentially expressed after treatment with a drug or compound
Resource: https://jaspar.elixir.no/

Up-regulated or higher (497):
AAMDC, ABCB8, ABCC1, ABHD12, ABI1, ACACA, ADAM10, ADAMTS6, ADD2, ADGRB3, ADGRE5, ADIPOR1, ADNP, AFF1, AFTPH, AK1, AKAP11, AMFR, ANK1, ANK3, AOPEP, APLP2, ARHGAP15, ARHGAP35, ARHGAP4,
ARHGAP5, ARHGEF2, ARID1A, ARID4B, ARTN, ASCC3, ASH1L, ASPH, ASXL1, ATE1, ATF7IP, ATP11C, ATP13A3, ATP1A4, ATP6V1H, ATXN2, B4GALT5, BACH2, BAG6, BAZ2A, BCR, BLTP2, BPTF, BRK1, BRWD3,
BTAF1, BTN3A3, BTNL9, CALR, CALU, CAMKMT, CAMSAP1, CANX, CAP1, CAVIN1, CBFA2T2, CCDC124, CCND3, CCNI, CD46, CD55, CD59, CDK19, CDK5RAP2, CEP20, CEP350, CEP95, CERT1, CFH, CHCHD10,
CHFR, CKAP2, CLASP2, CLIC1, CLSTN1, CLTC, CMBL, CMC1, CMC4, CNNM2, CNOT6L, COG5, COX5B, CPEB4, CPED1, CPPED1, CPQ, CRBN, CREB3L2, CSDE1, CSPP1, CST3, CTDNEP1, CUL5, CUTA,
CYTH1, DCAKD, DCP2, DDI2, DIAPH1, DIPK1A, DLG1, DMD, DMXL1, DNAJB6, DNAJC1, DNAJC6, DNPEP, DPY19L1, DSG2, DST, DYNC2I1, DYRK1A, ECD, EIF3B, EIF3I, EIF4ENIF1, EIF4G3, ELAPOR2, EP300,
EP400, EPS15, ESCO1, ESYT2, EVI5, EWSR1, EXOC2, EXOSC5, EXT2, EZR, F2RL3, FADS2, FAM13B, FAM193A, FAM78A, FANCI, FARSA, FASN, FBXL20, FBXO11, FBXO38, FBXW11, FNBP1, FNIP1, FTH1,
FXYD5, G3BP1, GABRG3, GANAB, GAPDH, GAPVD1, GDA, GFOD1, GIT2, GLB1, GLO1, GOLGA4, GON4L, GPATCH8, GPBP1, GRTP1, GSK3B, GSTP1, H2AZ2, HACE1, HBG1, HCFC1, HECTD1, HELLS, HELZ,
HERC1, HIC2, HIP1, HIPK2, HIVEP3, HMBS, HNRNPA1, HOXB4, HSD17B12, HSDL2, HSP90AB1, HSP90B1, HSPA5, HYCC2, IGF2BP1, IGF2BP3, IL6ST, ILF3, IMPDH1, INTS4, INVS, IRF2BP2, ITGA5, ITM2C, ITPR1,
KAT6A, KATNIP, KDM3A, KDM6A, KIAA1958, KIF11, KIF13A, KIF13B, KIF5B, KLHL42, KPNA6, LARP4, LATS1, LDHA, LETMD1, LOC112694756, LRBA, LRCH1, LRG1, LRRC4B, LUC7L3, LYRM4, M6PR, MACF1, MAP3K1,
MAP3K20, MAP4, MAP4K3, MAPK9, MARCHF3, MARK3, MBD4, MBNL2, MED12, MED13, MED15, MEGF9, MELK, METTL16, METTL2B, MICAL2, MINDY2, MITF, MKLN1, MLLT10, MOGAT1, MON2, MRTFA, MTDH, MTERF3,
MYB, MYCBP2, MYDGF, MYH10, N4BP2, NAP1L4, NCAPG2, NDUFV3, NEB, NEK1, NES, NFAT5, NFATC3, NFIA, NFKBIB, NIPBL, NLN, NR2C2, NR2F2, NT5DC3, NUCB2, NUDT4, NUP133, OGT, P2RX1,
PABPC1, PAFAH1B2, PAN3, PAXBP1, PAXIP1, PCED1B, PCMT1, PDCD6IP, PDLIM7, PGGT1B, PHF20, PHF21A, PHF3, PHIP, PHTF1, PI4KA, PIAS1, PICALM, PIEZO1, PIK3CA, PIKFYVE, PIP4K2A, PKM, PLCB1, PLD3,
PLEC, POTEF, POU2F1, PPFIA1, PPP1R9B, PPP2R5E, PRDM2, PRKAR2A, PRKCB, PRKDC, PRPF8, PSMD8, PTBP1, PTGES3, PTK2, PTTG1IP, QSER1, R3HCC1L, RAB3GAP1, RAB3GAP2, RAC2, RANBP2, RB1CC1, RBBP7, RBM10,
RBM39, RCOR1, RCSD1, RERE, RESF1, RILPL1, RNF38, RPAP2, RPL10A, RPL11, RPL15, RPL19, RPL27, RPL32, RPL37, RPL39, RPL7, RPLP0, RPLP1, RPLP2, RPN2, RPRD2, RPS12, RPS17, RPS27,
RPS3, RPS4X, RPS5, RPS6, RPS6KA3, RPS6KC1, RPS8, RPS9, RRBP1, RSF1, RSRC2, RSRP1, RUNX1, RYBP, SAMD8, SBF2, SCD, SCN9A, SEC31A, SEC62, SECISBP2L, SEM1, SEPTIN11, SERPINB1, SETD2,
SF3B1, SFTPA2, SHQ1, SIK3, SIRAL2, SLBP, SLC1A5, SLC25A13, SLC7A11, SLCO2B1, SLK, SMAD3, SMARCC1, SMC6, SMCHD1, SND1, SNRNP200, SOD2, SP3, SPATS2, SPG7, SQSTM1, SREK1IP1, SRGN, SRPK2,
SRRT, SSH2, ST6GAL1, STAT5B, STIL, STON2, SUSD1, SUZ12, TAF15, TAOK1, TARS1, TFCP2, THOC2, TIMP1, TLK1, TLN1, TM9SF2, TMBIM6, TMCO1, TMEM168, TMEM263, TMEM44, TMF1, TMOD3, TMT1A,
TNFRSF1A, TNIK, TOP2A, TOX4, TP53BP1, TPI1, TPM3, TPT1, TRIM28, TRIM66, TRMT10C, TRMT61B, TRMU, TRPC4AP, TSG101, TTC28, TUSC3, TUT4, TXNDC12, TXNRD1, TYW1B, UBA6, UBC, UBE2D2, UBE2D3,
UBE2H, UBE2K, UBR4, UBR5, UBXN7, UGGT1, ULK4, UNC13D, UPF2, UQCRC1, URB1, USP12, USP14, USP37, USP40, USP48, VAPA, VARS1, VCL, VHL, VIM, VOPP1, VPS13C, VPS41, VPS45,
VPS53, VTI1A, WASL, WDFY2, WDR33, WDSUB1, XIAP, YDJC, YIF1B, YWHAB, YWHAE, YWHAZ, ZC3H13, ZFP36L2, ZFP64, ZFPM1, ZFPM2, ZFR, ZKSCAN1, ZMIZ1, ZNF124, ZZZ3

Down-regulated or lower (497):
AAK1 AATF ABL1 ABL2 ACAD10 ACAP2 ACBD3 ACBD6 ACSM3 ACSS2 ADAMTS3 ADAMTSL4 ADD3 ADGRE2 ADGRV1 AFG2A AFG3L2 AGO2 AGPAT3 AHCYL2 AHDC1 AHI1 ALDH1A2 ALG13 ANKRD17
ANKRD36 ANO10 ANTXR2 APBB2 APPBP2 ARF4 ARFGEF1 ARFGEF2 ARFIP1 ARHGAP11B ARHGAP18 ARHGAP24 ARL13B ARL6IP6 ASAP1 ASH2L ASNS ASPM ATAD2 ATAD2B ATAD3A ATAD3B ATF7IP2 ATG10 ATG7
ATP2A2 ATRX ATXN7L1 BAZ1A BCAS3 BCL2L13 BICRAL BMPR2 BRD4 BTBD1 BTBD7 CAPZB CBL CCDC138 CCDC88A CCDC91 CCM2 CDC73 CDK6 CDKAL1 CDR2 CELF2 CENPE CENPF CENPK
CEP152 CEP83 CERS6 CFAP161 CFDP1 CFLAR CHD8 CHEK2 CHKA CHML CHST11 CLASP1 CLIP2 CLOCK CNKSR3 CNOT1 CNOT10 CNOT4 CNTNAP2 COPB1 CPEB3 CR1L CSNK1G2 CSNK2A2 CSTPP1
CTBP2 CUL4A CWF19L2 CYTH3 DCAF6 DDX17 DDX46 DHCR7 DHDDS DHX36 DIS3 DLGAP3 DMXL2 DNA2 DNAJC2 DNAJC5 DNAJC7 DNMT3B DPP8 DPY19L3 DRC8 ECPAS EIF3H EIF4G1 ELOVL6
ELP4 EML4 EMP2 ENO1 EPB41 ERBIN ERCC8 ERI1 EVL EXOC6 EXT1 EYA3 EZH2 FAM222B FANCC FANCL FASTKD1 FBXL18 FBXO42 FBXW7 FER FHIT FKBP5 FN1 FNIP2
FRYL FSAF1 FUT8 GAB2 GAB3 GALNTL6 GATA3 GATD1 GDI2 GEMIN5 GMDS GNAI3 GNB1 GNPDA1 GOLM2 GPBP1L1 GPC5 GPHN GPHRA GYS1 HEATR1 HECTD4 HIBADH HLCS HMBOX1
HMGCS1 HNRNPA2B1 HNRNPC HOOK3 HYCC1 IARS1 IBTK IGF2BP2 IGSF1 IMMP1L IMMP2L IMMT INO80 INPP5F INTS7 IPO7 IQSEC1 IREB2 ITCH ITGAV JUP KDM2B KDM5B KIDINS220 KIF4A
KLHDC10 KLHDC4 KLHL20 KLHL22 KMT2C KNL1 KPNA4 KRIT1 KRT8 LARP4B LCORL LDLRAD3 LNPEP LONP1 LRIF1 LRP12 LRP8 LRPPRC LTBP1 MACROD1 MAN1A1 MAPK1 MAPK8 MBNL1 MBOAT2
MCFD2 MCU MDN1 MEF2C MEIS2 MGAT5 MGRN1 MIA3 MICAL3 MICU1 MKI67 MLXIP MNAT1 MPC1 MPHOSPH9 MRPL13 MRPL20 MRPL48 MRTFB MSN MTCH2 MTCL2 MTFR1 MTMR3 MTOR
MTR MYH9 MYLIP MYO18B MYO1D MYO3B NAA25 NAMPT NAP1L1 NAV1 NBAS NCOA3 NCOA7 NDC1 NEBL NFE2L2 NFX1 NOL10 NOL8 NOL9 NR3C1 NRDC NSD2 NSD3 NT5C3A
NUBP2 NUFIP2 NUP214 NUP93 NVL OAZ1 OCIAD1 OGDH OPA3 OSBPL3 OXCT1 P2RX4 PACS1 PARD3B PARK7 PARPBP PBRM1 PCNX4 PDCD10 PDCD6 PDLIM5 PDS5B PDXK PEAK1 PFKFB3
PHB2 PHC3 PIAS2 PIBF1 PIK3CB PIP5K1B PKN2 PKP4 PLBD2 PLEKHA5 PLEKHB2 POLA1 POLA2 POLH PPA2 PPIL2 PPIP5K2 PPM1E PPM1F PPM1G PPM1H PPP1R12A PPP1R8 PPP6R3 PRELID2
PRKAR1B PRKCA PRKCI PRPF38B PSMA5 PSMD1 PSMD12 PTER PTH2R PTPN2 PUM3 PUS7 QKI R3HDM1 RAB27A RABEP1 RAD18 RALY RBL1 RBM15 RBM19 RBM20 RBM5 RBPJ RC3H1
RCC1 RELN REXO1 RFX3 RFX7 RHBDD1 RHD RHOH RNASE3 RNF115 RNF138 RNGTT RO60 RORA RPL22 RPL28 RRAS2 RSRC1 SAFB SCAF4 SCAND3 SCARB1 SCMH1 SEC24B SEC61A1
SEMA3C SEMA4B SENP6 SEPTIN9 SFT2D1 SGMS1 SIL1 SIPA1L3 SLC16A1 SLC25A2 SLC25A46 SLC37A3 SLC38A6 SLC7A5 SLC9A1 SMARCA2 SMARCA4 SMC1A SMIM7 SOAT1 SPIRE1 SPPL3 SRRM2 SRSF10 SRSF4
SSBP2 SSBP3 ST3GAL2 ST8SIA6 STK24 STRN3 SULF2 SYNCRIP TAB2 TAC4 TAF1 TANC2 TANGO6 TANK TARS3 TBC1D20 TBC1D4 TBCA TENT2 TET3 TGFB1 TGFBR3 TGOLN2 THADA TIMM17A
TIMM23B TLK2 TM2D1 TMCC1 TMEM123 TMEM164 TMEM245 TNFAIP8 TNPO3 TPM4 TPR TRAPPC12 TRAPPC9 TRIM24 TRIM33 TRPM7 TSEN2 TSLIG1 TSPAN14 TTC17 TTC33 UAP1 UBA2 UBAP2 UBAP2L
UBE2N UBE2R2 UBE2Z UBE3A UBE3D UBE4B UBR3 UFD1 UQCRH USP15 USP25 USP32 USP45 UTP14A VAV1 VEZT VPS13B VPS13D VRK1 VWA8 VWDE WDPCP WDR44 WWC2 WWOX
WWP1 XKR3 XPO1 XRCC2 XRCC4 XRCC5 XYLB YARS1 YES1 YTHDF3 ZC3HAV1 ZFAND3 ZFYVE28 ZMYND8 ZNF260 ZNF292 ZNF367 ZNF496 ZNRF3 ZSCAN5A ZWILCH ZYG11A

Gene list: K562 PJ34 10NM 24H
